# VPS37B

Organism: Homo sapiens
Source: CM4AI KOLF21J CRISPRi Gene Perturbation Atlas, Harmonizome

Up-regulated genes (213):
ADAM20 ALOX12B BEST3 PTPN22 RGPD3 FLI1 TTPA BAIAP3 C1orf185 ENPP3 GTSF1 C10orf90 KIF2B GPR146 SPMIP11 PLEKHG7 PKHD1L1 POU4F3 TAF7L TAF7 TFEB CST1 ZNF772 REP15 KIAA0825
MIOX PTPN3 RNF39 MRPL4 MEF2C SERPINA10 NBPF9 ZNF436 ZNF541 MEP1B DRC7 C3orf22 LTBR RADX DQX1 EMD TLR5 ZNF593OS PRG4 ADCY4 KCNE2 GSTT4 MAB21L1 OR2A5 MMP11
ERVV-2 BTBD17 SVOP CDHR5 WDR64 AGER ST8SIA4 FAM237B TTC21A CPLANE2 ERVW-1 DNM1 JPH2 CLCA1 CALD1 ZBTB12 CNTNAP2 KPNA7 GPAT2 TREH LEP XPNPEP2 LRRTM2 DNAAF8 THRSP
ADRB3 NTMT2 RND1 CRIPTO3 POLR2C SLC22A9 MMP20 DNAH5 LOC107986837 NKPD1 CPQ ZNF132 NDST4 C1orf105 PGAM4 CD28 LVRN CYP4Z1 MPIG6B RPS14 GMFG FIGNL2 TMPRSS11E AOC3 MIXL1
CLEC3A CD33 MMP28 MAPK11 CLEC4D KASH5 PCDHA13 PF4V1 RIMBP2 NIPSNAP3B SLC22A25 TPPP LOC124904542 TXLNB KLHL34 BCAN MAMLD1 CASQ1 NPIPA8 SLC25A31 ZNF99 PTPN20 BLOC1S3 LY6G6D PRDM7
ANAPC2 PSG3 CHMP7 TMEM179 FOXN4 HTR3E BLOC1S5 UNC93A PAX3 ENTPD2 CDKAL1 FAM237A RSRC1 TKTL1 TEX54 TUBA4B OMA1 EOMES EHF PLIN2 PLAAT4 KLK6 TAF1 THPO SNTN
GSTT2B PAIP2B FBXL16 ACE2 PMP2 TUBAL3 VXN C16orf78 C5orf63 SMIM32 ZGLP1 ACOT1 IRAG2 TRAPPC9 IL6 CBX4 TBX6 PABPN1L ST6GALNAC2 BMX SMIM41 HIC1 MS4A7 CCNP AKR7L
SPINT4 TMEM62 LOC122539214 ZNF492 TEX101 VMAC FGF18 PLCZ1 MRPL52 GPR21 DRD2 PCDHB9 LRRC47 SLCO4C1 ART1 TAS2R5 PCDH15 JCHAIN CHIT1 TNN PNPLA1 MESP1 KLLN EIF2S3B TMEM176A
MYH15 TMEM88 KCNJ4 DHRS2 RAG2 ABCA2 ACVRL1 TMEM271 SUSD2 SLC9B1 G0S2 BHMT2 GOLGA8O
